CPC017 HEPG2 6H-diflunisal-10.0
Homo sapiens, Enrichr library LINCS L1000 Chem Pert

Set type: genes differentially expressed after treatment with a drug or compound
Resource: https://clue.io/

Up-regulated or higher (42):
- NPR1 (natriuretic peptide receptor 1)
- ARF6 (ARF GTPase 6)
- SLC27A3 (solute carrier family 27 member 3)
- OGT (O-linked N-acetylglucosamine (GlcNAc) transferase)
- IL16 (interleukin 16)
- ZNF821 (zinc finger protein 821)
- AKR1A1 (aldo-keto reductase family 1 member A1)
- ERAP1 (endoplasmic reticulum aminopeptidase 1)
- PRY (PTPN13 like Y-linked)
- INTS9 (integrator complex subunit 9)
- WWC2 (WW and C2 domain containing 2)
- FBXO11 (F-box protein 11)
- KLF9 (KLF transcription factor 9)
- LOC100499177
- XBP1 (X-box binding protein 1)
- ARMC9 (armadillo repeat containing 9)
- CCKBR (cholecystokinin B receptor)
- TOX4 (TOX high mobility group box family member 4)
- AGL (amylo-alpha-1,6-glucosidase and 4-alpha-glucanotransferase)
- PATJ (PATJ crumbs cell polarity complex component)
- FNDC3A (fibronectin type III domain containing 3A)
- KHDRBS3 (KH RNA binding domain containing, signal transduction associated 3)
- EPHA3 (EPH receptor A3)
- CACNB2 (calcium voltage-gated channel auxiliary subunit beta 2)
- NUDT21 (nudix hydrolase 21)
- KAT7 (lysine acetyltransferase 7)
- UCP3 (uncoupling protein 3)
- LOX (lysyl oxidase)
- PTPRC (protein tyrosine phosphatase receptor type C)
- KDM4A (lysine demethylase 4A)
- IL13RA1 (interleukin 13 receptor subunit alpha 1)
- ARHGAP22 (Rho GTPase activating protein 22)
- COCH (cochlin)
- VIPAS39 (VPS33B interacting protein, apical-basolateral polarity regulator, spe-39 homolog)
- CASP6 (caspase 6)
- EXT1 (exostosin glycosyltransferase 1)
- PYGL (glycogen phosphorylase L)
- POU3F2 (POU class 3 homeobox 2)
- ADAM12 (ADAM metallopeptidase domain 12)
- AIF1 (allograft inflammatory factor 1)
- ASB4 (ankyrin repeat and SOCS box containing 4)
- PGAP3 (post-GPI attachment to proteins phospholipase 3)

Down-regulated or lower (26):
CNTNAP1, ATP7A, STAMBP, ATP6V0A2, CCL18, HADHB, ACKR4, RFC2, COMT, RFX5, DPT, ALDH4A1, GP2, TRAPPC14, RAB27A, FLT1, ARRB2, APOA1, ELAVL4, DNAH17, TDRD3, TBP, SLC19A4P, KXD1, NALF2,
C14orf93
